Gene set: Hydrazine-45 mg/kg in Water-Rat-Liver-5d
Species: Rattus norvegicus
Database: Enrichr library DrugMatrix
Set type: genes differentially expressed in rat or human cells and tissues after a compound
Resource: https://ntp.niehs.nih.gov/drugmatrix/

Up-regulated or higher (311):
Fmo5, Tuba1b, Pitrm1, Slc2a2, Dnajc3, Acaa2, Ahcy, Serpina3c, Sdcbp, Stat3, Mtarc2, Fkbp1a, Selenow, Myh9, Wapl, Rps17, Gclc, Cdh1, Slc38a4, Rbbp7, Dio1, Ugdh, Nqo1, Pgls, Acadm,
Ubl3, Clk4, Rfc1, Rpl12, Ppfibp1, Maob, Prelid1, Cycs, Ebp, Slc16a1, Slc27a2, Fam89b, Crmp1, Sptbn1, Pnrc1, Cpb2, Tfrc, Cth, C1qb, Rpl10a, Cxcl9, Ugt2b15, Ctss, Lrpprc, Hadhb,
Cox5a, Hmgcr, Ftcd, Alas1, Cyp3a23-3a1, Cyp2c22, Ephx2, Retreg1, Lrp11, Gclm, Dlat, Rps5, Lcat, Srsf11, Ndel1, Vmp1, Cyp2c11, Cldn3, Arf4, Gnpnat1, Ndufb5, Herpud1, Gstm1, Apoa1, Sds,
Pgcka1, Tmed9, Calm2, Nme1, Rpl39, Acaa1b, Vtn, Pawr, Nherf1, Rapgef5, Zfp354a, Cyp17a1, Ndufb10, Abcc2, Nlgn2, Pts, Pgam1, Acta2, Ccl6, Tsku, Atp5mc2, P4hb, Atp5f1d, Bltp1, Mpc1,
Acp5, Nsdhl, G6pc1, Insig2, Azgp1, Avpr1a, Rack1, Cmbl, Dcxr, Ibsp, Irak1, Slc39a4, Alb, Prdx4, Rnaset2, Mat1a, F5, Igfbp2, Cstb, Dpp4, Cox18, Serpina3m, Ctsl, Cyp1a2, Lurap1l,
Bola3, Rpl32, Ninj1, Cfl1, Rnf139, Cnot9, Acsl4, Alad, Ube2g2, Emc10, Cept1, Spcs3, Hmgcs1, Cyp7a1, Unc5a, Rpl10, Cyp3a18, Serpina11, Ece1, Atosa, Ephx1, Zfp189, Prodh1, Cyp2c6, Cd14,
Gldc, Ifrd1, Cope, Cyb5a, Timm10b, Prodh2, Tmbim6, Tacr1, Serpina10, Akr1c14, Hrg, Eif3h, Atp5po, Acsl3, Rps10, Adi1, Nr0b2, UGT1A6, Fth1, Rps20, Rps11, Lamp2, Col18a1, Ap2m1, Pnp,
Cbfb, LOC302085, Masp2, Bri3, Acy1, Rps3a, Hmox1, Rps15, Glul, Mtss1, Rex1bd, Lamp1, Spag9, Pttg1ip, Pgrmc1, Hsd17b12, Prdx1, Ifngr1, Tmt1a, Cpt2, Mdh2, Hpn, Sc5d, Kdelr2, Tmem223,
Serpind1, Trpm7, Cox7b, Pdlim1, Atg12, Lypla2, Cpt1a, Tmed2, Ttn, Vkorc1, Slc38a2, Timm13, Nrbp2, Tat, Psmb3, Tgoln2, Nedd8, Cyp2e1, Arl8b, Uqcrc2, Ctsc, Mrpl14, Nudt4, Pef1, Bsg,
Degs1, Aox1, Acox1, Anpep, Commd9, Cisd3, Sult1e1, Glod5, Snrpb, Gabarap, Msmo1, Rps19, Rpl29, Lamtor1, Sar1b, Enc1, Psma1, Eif5b-ps1, Slc20a1, Sult1a1, Rpsa, Mapk6, Sephs2, Snrpel1, Atp1b1,
Il6r, Wbp1l, Per1, Mfsd2a, Stard10, CES5, Slc25a3, Fmo3, Hsd3b7, Nedd4, Slc10a1, Rps6, Sdc2, Slco1a1, Chka, Ppp1cb, Mpst, Slc40a1, Smim7, Crot, Rps8, Wsb2, C1qa, Pck1, Akr1d1,
C1qc, Mif, Agpat2, Il1rap, Nit2, Os9, C2, Pnpla2, Nipsnap1, RT1-Da, Nr1h4, Stradb, Mal2, Apoa2, Gck, Rbis, Cyp51, Usp3, Scarb1, Adh1c, Pcca, Minpp1, Uox, Rheb, Shmt2,
RGD1561181, Smpd1, Rtcb, Cltc, Pah, Selenop, Akr7a3, Hprt1, Tmed10, Emc3, Hmga2

Down-regulated or lower (289):
Pop5, Cul3, Ndufb8, Tmem147, Fos, Micos10, Acadvl, Cavin3, Hsd17b2, Nrep, Kank1, Echdc1, Nupr1, Mcee, Srd5a1, Sparc, Pmvk, Swi5, Psma4, Nap1l4, Ssx2ip, Mrps33, C9, Pabir1, Tubb4b,
Gars1, Hmgn1, S100a16, Gamt, Zfp36l1, Bud31, Fahd2a, Apoa5, Acadl, Cisd1, Tmem176a, Manf, Pklr, Uxt, Serbp1, Prph, Ctsf, Atp6v0b, Ppp1r3c, Cops9, Hspa8, Mrps35, Cxcl12, Alas2, Arhgef19,
Gadd45gip1, Akap4, Mtch2, Use1, Phb2, Asgr1, Churc1, Ces1c, Itih4, Depp1, Mpnd, Txn1, Psmb4, Oaf, Mgst1, Fcgrt, Serp1, Sf3b2, Apoe, Ppa1, Icam1, Slc37a4, Psmg1, SULT1C1, Ttc1,
Hacl1, Rnf10, Yipf5, Slco2b1, Dhrs1, Hal, Haao, Ddc, Hadh, Ndufb7, Pxmp2, Isca2, Fbxo9, Tmem256, Stac3, Acsm2, Osgin1, Ldhd, Pon1, Serf2, Tmem126a, Laptm4b, Sert1, Csad, Kcna2,
Slc34a2, C4bpb, Sdhd, Fetub, Khk, Nme3, Rcbtb2, Ugp2, Gnmt, Acat1, Dnpep, Ccdc47, Dis3l, Enpp3, Atp5f1c, Mrps5, Mrps7, Nme2, Sdf2l1, Rnase4, Apoc1, Papss2, Larp4b, Hspa5, C13h1orf115,
Smim14, Wbp2, Psma6, Arg1, Sdhb, Nfe2l2, Dpys, Cela1, C1s, Selenof, Ddx1, Eif5, Nit1, Fabp7, Rab5if, Slc22a18, Pfdn5, Tsc22d1, Uqcrh, Apcs, Inmt, Cbs, Acsl1, Perp, Eef2,
Kynu, Cdo1, Slc25a30, Clpx, Wfdc2, Pigr, Mterf4, Adtrp, Nomo1, Mrpl15, Ssna1, Timm10, Cideb, Psmd4, Macrod1, Mrps16, Comt, C3, Tspan12, Atp5f1a, Tars1, Tmem50a, Cp, Ndufa5, Rab11a,
Gckr, Naxd, Pgap6, Fgb, Rbp1, Msrb1, HSD3B, Arap1, Rarres2, Bkgd, Mogs, Cd63, Cd302, Adprs, Mrfap1, Rab38, Ei24, Glyatl2, Fads2, Gne, Rpl6, Acly, Plpp3, Pdia3, Slc6a13,
Babam2, Nr1h3, Rpl23, Cpq, Tagln2, Lrp6, Cyp2a2, Raly, Ca3, Ttc19, Sult2a1, Grpel1, Thap3, Eif2s1, Dlc1, Psmb10, Retsat, Sars1, Lhpp, Rpp14, Puf60, Mrpl32, Atp5mc1, Tprg1l, Mrps23,
Eif2s2, Txndc15, Eef1b2, C4bpa, Ankrd46, Etfb, Orm1, Rcl1, Rnls, Stap2, Pyroxd2, Pole4, Stbd1, Creg1, Taldo1, Gsta2, Dram2, Sod1, Plk2, Lman1, Fabp1, Pdia5, Pccb, Bckdhb, Fasn,
Lipc, Mrpl28, RGD1565157, Ldha, Lias, Snw1, Mrps24, Gbe1, Csrp1, Fkbp11, C18h18orf32, Cd74, Tbca, Net1, Creld2, Plbd2, Hao2, Mrps25, Trir, Mrps9, Shfl, Atp5mc3, Rrp7a, Stat2, Pfdn1,
Amacr, Mbl1, Grhpr, Mrpl9, Slc22a1, Dgat2, Rida, Itih3, St3gal6, Urah, Spp2, G0s2, Gc, Btf3
